Gene list: trichostatin A-3566
Species: Homo sapiens
Database: Harmonizome dataset CMAP Signatures of Differentially Expressed Genes for Small Molecules
Set type: small molecule perturbation
Association: gene-small molecule associations by differential expression of gene following small molecule perturbation
Measurement: gene expression by microarray

Increased expression (98):
ABCA7 ADAM20 ALG12 AMOT ANO2 ATF7IP BCO1 BST1 BUD31 CCPG1 CD52 CD53 CDC14A CDC42EP1 CLEC4M CLIP2 CTNNA1 CYP24A1 DEPDC5 DIXDC1 DLGAP4 DNAI4 DSC3 DUOX1 E2F5
EFS ENOX1 EPB41L1 ETV5 FAM110D FAM149A FARP1 FARP2 FBXW10B FGF5 FGL1 FUT5 GABBR2 GIPR HES2 HLA-C HLA-DQB1 HMG20B IDI2-AS1 IFI27 IGHA1 IL11 ITPKA KCND3 KCNH2
KDM4B KRIT1 KRT31 LMAN1 MAPK8IP1 MC5R MMP25 MTCP1 NAA80 NDUFAF5 NFKBIB NR6A1 OLFML2B OPRPN OSMR PALM PDAP1 PI4K2A PLCH2 PLEKHA2 PMS2P2 PODXL2 POFUT1 POU3F1 PPARD
PRAME RCAN3 RIMS3 RPL23AP53 SAA4 SHFL SLC44A1 SNX13 SPRR1A STATH SV2A SYNJ2 TGFBR2 TGM4 TJAP1 TM4SF1 TMEFF1 TNKS TRPC3 TRPM2 UBXN1 UTS2 VWA5A

Decreased expression (100):
ZNF219, GFPT2, PPOX, EIF5A2, ATAD3A, PRRG1, CUZD1, NIPAL2, CACNA1H, QTRT1, MUL1, TNKS2, RPGRIP1L, TNFSF13, NDUFAF7, FAM204A, STBD1, FBXL7, FSCN1, RNF43, KLF7, LRP2, ATG16L1, C1orf159, CTAGE9,
RPRM, EDEM1, STARD5, ZNF669, DUSP2, PTDSS2, THNSL1, LARP6, GAN, CCDC88C, TRAIP, LGALS3BP, CD82, NT5DC3, AFF4, SLC47A1, ZNF701, TET3, STIM1, TMEM53, TAB1, FRK, INCENP, ZNF408, BAHCC1,
E2F1, RNF141, MMP15, EPN3, CCNO, XK, JUNB, SPIDR, CSTA, SMPDL3B, ZNF747, ATP8B2, MAGEA6, SULT4A1, CWC25, ALPK1, TTBK2, RAC3, VWA1, GNL3LP1, H2BC7, CLDN15, DNMT3A, ZNF10, METTL2B,
MED15, OR7E47P, LUZP1, GADD45G, CBX8, OPA3, PTPRE, CNGB3, SIRT6, DGKE, ALOX12P2, ZDHHC18, ITGA3, STAG3L4, KIAA0319L, ABCF3, IPO8, RIPK1, CLN6, FGD6, ATP13A2, LAMA5, SYT17, NKAIN1, TRMT2A
